# Increased resistance to virus in Vero-E6|VERO C1008, Virus: HCoV-OC43 (Human coronavirus OC43) 0.01 MOI

Organism: Chlorocebus sabaeus
Source: BioGRID ORCS
Library: African green monkey CRISPRn (Norris, 2022) (CRISPRn, knockout, Cas9)
Format: Pool, positive selection
Genes scored: 19415
Analysis: MaGeCK
Hit criterion: Score.1 (FDR) < 0.25
Study: Grodzki M (2022), PMID 35086559

A genome-wide CRISPR screen was carried out in Vero E6 cells to identify African green monkey host factors required for human coronavirus OC43 (HCoV-OC43)  infection. This screen contains the results from the initial infection with HCoV-OC43 at an MOI = 0.01 for 28 days.

Hits (13):
- TMEM41B (transmembrane protein 41B): FDR 0.000707
- SLC35B2 (solute carrier family 35 member B2): FDR 0.000707
- multiKO_ENSCSAG00000011099_ENSCSAG00000011104/IFITM1-3: FDR 0.000707
- EXT1 (exostosin glycosyltransferase 1): FDR 0.000707
- PLN (phospholamban): FDR 0.000707
- C16orf74: FDR 0.000707
- B4GALT7 (beta-1,4-galactosyltransferase 7): FDR 0.000707
- SYS1 (SYS1 golgi trafficking protein): FDR 0.00186
- RAB25 (RAB25, member RAS oncogene family): FDR 0.0105
- CDK4 (cyclin dependent kinase 4): FDR 0.0275
- ENSCSAG00000000090/IFITM3: FDR 0.0275
- PTH2 (parathyroid hormone 2): FDR 0.0334
- C3orf80: FDR 0.248

Cells: Vero-E6|VERO C1008 (African green monkey kidney cell line)
Setup: Virus Exposure, 28 Days, Virus: HCoV-OC43 (Human coronavirus OC43) 0.01 MOI
Phenotype: response to virus
